MAP2K1
Homo sapiens, Harmonizome dataset LINCS L1000 CMAP CRISPR Knockout Consensus Signatures

mitogen-activated protein kinase kinase 1. The protein encoded by this gene is a member of the dual specificity protein kinase family, which acts as a mitogen-activated protein (MAP) kinase kinase. MAP kinases, also known as extracellular signal-regulated kinases (ERKs), act as an integration point for multiple biochemical signals. This protein kinase lies upstream of MAP kinases and stimulates the enzymatic activity of MAP kinases upon wide variety of extra- and intracellular signals. As an essential component of MAP kinase signal transduction pathway, this kinase is involved in many cellular processes such as proliferation, differentiation, transcription regulation and development. [provided by RefSeq, Jul 2008] (NCBI Entrez Gene Database, 5604)

Link: https://ncbi.nlm.nih.gov/gene/5604
Set type: gene perturbation
Association: gene-gene associations by differential expression of gene A following perturbation of gene B
Measurement: gene expression by L1000 assay

Increased expression (249):
TFF3, JCHAIN, TM9SF3, TIMM22, OLFM4, DNAJA3, LGR5, FCGBP, FASN, IKBKE, RPS4Y1, TMEM158, TXNIP, USP7, GPX2, ADAMDEC1, AKR7A2, NTS, CLCA1, H2AX, PUF60, PTCH1, BASP1, CHST2, DCXR,
EPHB2, ENO2, ELOVL5, CDH17, PDGFRA, PLOD2, MYBL1, APOD, LEF1, HEPH, SCD, DLK1, ACSL5, C1R, PLA2G2A, PTPRN2, MAP2K5, NUCKS1, AKT3, SLC5A6, RTN1, CCL5, CD3E, AKR7A3, MLPH,
IL2RG, SLC26A3, SCD5, CHI3L1, DEK, FABP1, HEXB, CDH1, IL7R, SUCLG2, ELAPOR1, PIGR, TPSAB1, PIR, MMP12, GPAA1, SDF4, TRMT5, TGFBI, NMT2, GSAP, TSPAN8, MXRA7, ECI2, PSIP1,
MICAL2, APOC2, PID1, EFNB2, LGALS4, CYP1B1, TOR3A, VDAC3, CHP1, FAM53B, SIDT2, TTC38, PF4, DCT, CCNF, CDH3, HMGN2, SLC7A1, VOPP1, KLRK1, PFKL, PCP4, MARCKSL1, TGFB1I1, ELOVL6,
DUOX2, TRIM8, PLK1, DGKZ, TG, DEFA5, SOX9, EHBP1L1, EIF2D, CRLF1, CCNB1, LOXL2, COQ8A, CD320, SPCS3, CLCN3, SLC25A14, ZBTB18, SORD, NIPSNAP2, H1-10, HLA-DOB, CUTA, AMD1, PTTG1,
CTSK, INSIG1, TOB1, BEX3, NOX1, CD2, IL2RB, RNF43, MAN1C1, HGH1, CXCL9, R3HDM2, CSF2RB, ADAP1, IDO1, CCL19, DEFA6, OGFOD3, NMB, SLC25A15, PRKCA, HNMT, FLOT2, SCN3A, ERLIN2,
TMEM106C, ENC1, PTP4A2, TECR, ADAM9, EFHD2, AGR2, TCF7, MRPS27, MINPP1, ABCC4, PMEL, NUSAP1, ZBTB38, SLC37A4, ATP6V0A1, FGFR3, GALNT1, DMD, GALC, TBC1D4, CST3, OCRL, CREBL2, PCSK1N,
EPCAM, MACROD1, ERAP1, PPP1R2, TSPAN4, TESC, NME3, NCAM1, RAD21, CROCCP2, AGTR1, EIF5A, PTGDR, HDAC1, GJA1, CBX7, NDRG3, GPM6A, ATP2A3, SV2A, CMPK1, SCRIB, SLC25A11, BIRC5, CALB2,
P4HTM, BCAS3, DDX11, ACSF2, PASK, GFAP, DYNC1LI2, NPM3, CPSF1, PFN2, CD38, ZNF580, RAP2A, CNTNAP2, NUDT4, CD48, MEIS2, ABCA2, COL6A2, HMGB2, MAP3K5, KLHDC3, KCNN4, CIDEA, CD247,
HELLS, TMEM14B, HPGD, BCL2L14, KDM1A, SIGLEC15, ZAP70, TMEM161A, LTBP2, CHPT1, GRIA2, PKMYT1, POU2AF1, MT2A, KRT20, NKG7, PDE8B, TNFRSF17, SPINK4, FOXM1, PRG2, NEK2, BUB3, TRIM37

Decreased expression (250):
DEFB1, S100A8, SERPINB2, RGCC, DNMT3A, IFI27, S100A2, S100A9, FLRT3, TACSTD2, CRABP2, SLPI, CRYAB, HSPA1A, ATF3, MX1, AQP3, IFIT1, SELENOP, CTSZ, MGLL, ANXA1, KLF6, IFI44, SPRR3,
EMX2, RBMS1, POLR2D, CITED2, ASS1, SPRR1B, GALNT14, CRK, EMP1, TPM4, ADGRG2, TFPI2, KRT14, IFI44L, CSTA, IL1RN, FRMD4B, CUX1, ZNF165, BEX4, GNAS, KRT7, ZBED2, S100A7, FABP5,
BBOX1, GULP1, SLC1A1, TRAM1, TPD52L1, FOLR1, MAL, CARMIL1, PMAIP1, MCOLN1, EGFL6, LRRFIP1, PELI1, CSRP2, KRT13, SERPINA5, CLDN10, HMOX1, BCAT1, SLC39A8, KRT6A, CAV2, ZNF195, FHL1, MAFB,
KPNA4, PDZK1, SCEL, ZNF281, SCGB2A2, MYO1B, CEACAM6, CA2, ISG15, NFKBIA, XIC, EXOC5, LAMP3, MIR22HG, DHRS2, IFITM3, B3GNT2, CCL14, SCAF11, CNOT4, ACP1, GAB2, MGP, BPGM, CD93,
MARCHF7, GAPDH, PNN, MAN1A1, CXCL8, CDKN1A, EGR1, WASF1, OSBPL1A, GLUL, SAMD9, CRISP3, BHMT2, HIP1, COL15A1, TBC1D9, BTG3, PLIN3, AHNAK2, PRNP, PELO, SPRR2B, PTPN13, GADD45A, CDA,
SS18, DNAJB9, ASAP1, C5AR1, YIPF5, CAPRIN1, PCBP1, PITX1, TICAM1, KLF7, FGD6, LMO2, CHD9, TGFA, SNAPC1, ADGRL2, YBX3, ARHGEF3, THBD, ABHD6, RCBTB2, MED21, GATM, LAMB3, SLC2A5,
SASH1, RIOK3, NFYA, ADAM10, PPP4R3A, ENPEP, MYC, JAK1, EIF5, RHOB, PPP1R3C, EFNA1, GUSBP3, RGS5, DKK1, ESM1, KRT15, CERS2, DNAJA1, H2AC6, ERG, IVNS1ABP, MRPL18, HSPE1, MCL1,
KCTD12, PRSS23, ABHD17B, BCL6, MTUS1, SF3B1, PDZD2, ANXA3, PLK2, TMEM135, RYBP, CXADR, SLC31A2, RANBP9, IL6ST, UBE2H, HSPA6, NELL1, INSR, VAMP8, FASTKD5, MLLT10, ZBTB35, RRAD, USP34,
DDX21, LIMCH1, TSPAN1, RSRC2, MFAP4, WIPI1, PXDN, ZNF232, RNFT1, WBP4, FHL2, HSP90AA1, PTER, CYP4B1, CCNG2, MEF2A, SYNE3, PSME4, ZNF395, RPS26, CD55, GPX7, AGTPBP1, ELL2, SPRR1A,
RRAGD, F2RL1, RPS6KA2, GOT1, MYO5C, TAF1D, KLHL24, TNS1, FRS2, PPFIBP1, KHDRBS3, KCNK1, FABP4, MAP7, TMOD3, INHBA, ZNF430, TRIM22, SERPINB1, HOXC6, IFNGR1, AREG, SLC38A1, MBD1, NCF2
